Organism: Homo sapiens
Source: Enrichr library LINCS L1000 Chem Pert
Set type: genes differentially expressed after treatment with a drug or compound
Resource: https://clue.io/

Up-regulated or higher (89):
ADCY9, ADRA1A, AGER, AK2, ALG12, AMDHD2, AOX1, API5, APOBEC3A, ART3, ATN1, ATP2B1, ATP6V0A2, ATXN2L, BCLAF1, BEX4, BIN3, BTBD7, BTG1, CCDC91, CDC14A, CEP72, CIB2, CLN5, COCH,
CYP1A2, DDB2, DNAJC6, DPT, ESRRB, ETAA1, ETF1, FGA, GAR1, GNL3L, GTF3C2, HNRNPA3, HUNK, IDUA, IFT81, IL16, IL22RA1, IMPG1, INO80B, ITCH, ITGB4, ITGB5, ITGB6, ITPR1, JUN,
KAZN, LAMB4, LIG3, LOC100287387, LOC145678, MAP2K2, MAP2K7, MAP4K5, MARS1, MEIS3P1, MIS18A, MT1G, MTMR7, MTMR8, MYBL2, NABP1, NBR1, NCR3, NEU2, NR3C2, NRXN2, OPRM1, PCLAF, PNOC, PRAF2,
PSG3, RREB1, RTN3, SHTN1, SLC26A1, TCF12, TDRD3, TF, THRA, TM9SF1, TMT1A, TRPM3, WASHC3, XK

Down-regulated or lower (59):
ABCC6, ACO2, AGK, AQP1, ARHGAP25, ARHGEF40, ASB1, ATP2C1, BACH1, BCL7A, BIN1, BRD4, C3, CA14, CACNB1, CCDC33, CCDC40, CD63, CENPE, CHIC2, CHST2, CIAO3, CSRP1, CSTF2T, CUL9,
CYFIP2, CYP3A43, DAXX, DCP1A, DEGS1, DKC1, EDNRB, ELAVL1, EML3, FGF18, FKBP4, FLOT1, FUBP1, GDI2, GNAS, GNPDA1, HEG1, IL1B, IL4R, MELK, NPC1, NRAS, NUP62, OXCT1, PLSCR4,
PSME2, PTK2B, RBM6, RECK, RFC2, SKIC2, STAT5B, ZNF821, ZNF862

Gene set: CPC014 A549 6H-hy-11001-10.0
